# Acetohexamide_NCI-H2347

Organism: Homo sapiens
Source: Harmonizome dataset Tahoe Therapeutics Tahoe 100M Perturbation Atlas
Set type: drug perturbation
Association: gene-drug perturbation associations by differential expression of gene following drug perturbation
Measurement: gene expression by RNA-seq

Acetohexamide perturbation in NCI-H2347 cell line (Tahoe Therapeutics)

Increased expression (100):
NDRG1 FN1 MYH9 POTEF FTH1 PABPC1 HSP90AB1 APLP2 TPM3 MSN TRIO FNDC3B PPIA TSC22D2 RPL8 FAM13A GBE1 VEGFA ITGA2 NPM1 SAMD4A P4HA1 HNRNPDL RPL3 GPRC5A
EEF2 PCBP2 BHLHE40 RNF145 FLNB FTL PLOD2 RCOR1 TMF1 PLEC KTN1 CCNL1 ADAM9 FHIP1A HNRNPC RPS3 PRRC2C EEF1A1 SETD5 IGFBP3 HNRNPA1 GOLGA4 UBA6 EFNA5 SFTPA2
KMT2C STRN3 AKAP13 CTBP2 KDM6A GPBP1 ATP2B4 CD109 P4HB CTNNA1 DSPP MACF1 EIF4G1 KMT2E ASPH RPS12 MCL1 NAV2 EIF4B EIF3A ITCH RPS6 TMEM165 SPAG9 COPA
FXR1 YTHDC1 HUWE1 MAP1B HDGF RBM25 PPP1R15A EZR DSCAM LIMCH1 BRD2 CSDE1 RBM39 TOP2A HNRNPH1 WASF2 WAC HSP90AA1 DNAJC5 YAP1 ESYT2 FLNA PAPOLA ATP2A2 LAMC1

Decreased expression (100):
- S100A6 (S100 calcium binding protein A6)
- HSPA5 (heat shock protein family A (Hsp70) member 5)
- RPL35A (ribosomal protein L35a)
- TMSB10 (thymosin beta 10)
- GAPDH (glyceraldehyde-3-phosphate dehydrogenase)
- LMO7 (LIM domain 7)
- IFI27 (interferon alpha inducible protein 27)
- ACTG1 (actin gamma 1)
- PARP14 (poly(ADP-ribose) polymerase family member 14)
- RPLP1 (ribosomal protein lateral stalk subunit P1)
- TPT1 (tumor protein, translationally-controlled 1)
- PTMA (prothymosin alpha)
- CCND1 (cyclin D1)
- IFI6 (interferon alpha inducible protein 6)
- S100A10 (S100 calcium binding protein A10)
- RPL34 (ribosomal protein L34)
- SQSTM1 (sequestosome 1)
- EXT1 (exostosin glycosyltransferase 1)
- TM4SF1 (transmembrane 4 L six family member 1)
- SOX4 (SRY-box transcription factor 4)
- IFI16 (interferon gamma inducible protein 16)
- BZW1 (basic leucine zipper and W2 domains 1)
- RPL30 (ribosomal protein L30)
- KRT7 (keratin 7)
- TMSB4X (thymosin beta 4 X-linked)
- IFITM1 (interferon induced transmembrane protein 1)
- RPS24 (ribosomal protein S24)
- LDHA (lactate dehydrogenase A)
- RPLP0 (ribosomal protein lateral stalk subunit P0)
- FBXO32 (F-box protein 32)
- CSTB (cystatin B)
- PLAU (plasminogen activator, urokinase)
- SP100 (SP100 nuclear body protein)
- EPCAM (epithelial cell adhesion molecule)
- IFITM3 (interferon induced transmembrane protein 3)
- CD2AP (CD2 associated protein)
- ARPC2 (actin related protein 2/3 complex subunit 2)
- COXFA4L3 (cytochrome c oxidase associated subunit FA4L3)
- RPL27A (ribosomal protein L27a)
- ARF1 (ARF GTPase 1)
- PJA2 (praja ring finger ubiquitin ligase 2)
- ANXA2 (annexin A2)
- ATP1B1 (ATPase Na+/K+ transporting subunit beta 1)
- MX2 (MX dynamin like GTPase 2)
- SLC25A36 (solute carrier family 25 member 36)
- H3-3B (H3.3 histone B)
- WSB1 (WD repeat and SOCS box containing 1)
- KDM3A (lysine demethylase 3A)
- MYL12A (myosin light chain 12A)
- HLA-B (major histocompatibility complex, class I, B)
- GNAS (GNAS complex locus)
- YWHAB (tyrosine 3-monooxygenase/tryptophan 5-monooxygenase activation protein beta)
- MDK (midkine)
- RAD21 (RAD21 cohesin complex component)
- NAMPT (nicotinamide phosphoribosyltransferase)
- CDC50A (cell division cycle 50 P4-ATPase accessory subunit A)
- VCL (vinculin)
- PLSCR1 (phospholipid scramblase 1)
- RPL23 (ribosomal protein L23)
- HIF1A (hypoxia inducible factor 1 subunit alpha)
- YWHAZ (tyrosine 3-monooxygenase/tryptophan 5-monooxygenase activation protein zeta)
- CALM1 (calmodulin 1)
- NPC2 (NPC intracellular cholesterol transporter 2)
- RPL37 (ribosomal protein L37)
- TMEM263 (transmembrane protein 263)
- RIGI (RNA sensor RIG-I)
- HMGB2 (high mobility group box 2)
- FBXO34 (F-box protein 34)
- DCBLD2 (discoidin, CUB and LCCL domain containing 2)
- RPL26 (ribosomal protein L26)
- ETV6 (ETS variant transcription factor 6)
- CRABP2 (cellular retinoic acid binding protein 2)
- STAT1 (signal transducer and activator of transcription 1)
- KPNB1 (karyopherin subunit beta 1)
- KRT18 (keratin 18)
- HNRNPD (heterogeneous nuclear ribonucleoprotein D)
- ARHGAP5 (Rho GTPase activating protein 5)
- TNFRSF21 (TNF receptor superfamily member 21)
- CD63 (CD63 molecule)
- BLZF1 (basic leucine zipper nuclear factor 1)
- S100A4 (S100 calcium binding protein A4)
- HMGB1 (high mobility group box 1)
- IFIH1 (interferon induced with helicase C domain 1)
- IFIT3 (interferon induced protein with tetratricopeptide repeats 3)
- DAPP1 (dual adaptor of phosphotyrosine and 3-phosphoinositides 1)
- SLC20A2 (solute carrier family 20 member 2)
- HLA-E (major histocompatibility complex, class I, E)
- NME2 (NME/NM23 nucleoside diphosphate kinase 2)
- MUC20 (mucin 20, cell surface associated)
- KCNQ5 (potassium voltage-gated channel subfamily Q member 5)
- MYL12B (myosin light chain 12B)
- ANKLE2 (ankyrin repeat and LEM domain containing 2)
- SEMA3A (semaphorin 3A)
- TMEM123 (transmembrane protein 123)
- RPL38 (ribosomal protein L38)
- ZNF217 (zinc finger protein 217)
- SMURF1 (SMAD specific E3 ubiquitin protein ligase 1)
- RPS16 (ribosomal protein S16)
- GRAMD2B (GRAM domain containing 2B)
- SLC6A14 (solute carrier family 6 member 14)
